CPC014 A549 24H-hy-11067-10.0
Homo sapiens, Enrichr library LINCS L1000 Chem Pert

Set type: genes differentially expressed after treatment with a drug or compound
Resource: https://clue.io/

Up-regulated or higher (71):
IGHM, CNPPD1, PPIA, NFKBIB, CCP110, ITGA2B, WFDC8, ALDH1L1, LAMA2, UBR7, SYNRG, CST6, NOP14-AS1, CYP2A7P1, NRXN2, BTF3P11, PRNP, YRDC, INVS, IQSEC3, B9D2, WSB1, EPS15, TBX2, TM4SF1,
NRP1, LMO4, DNAJC6, HUS1, LIG3, PTGES, IBTK, SND1-IT1, TCF12, KLHL20, FRZB, JUN, XK, IL22RA1, BMAL1, GNAT1, ITGBL1, EDEM1, WNT7A, HUWE1, NPHP4, CEND1, APOA1, IFT81, RTN3,
KDELR2, WSB2, TFEB, ASAP2, IDS, IL12A, PRPF4, HUNK, EHD2, GAPDH, PPFIBP1, PRKCI, QKI, CARD8, DNM1L, PPFIBP2, ADARB1, CDC14A, DCAF11, ZNF473, SCYL3

Down-regulated or lower (53):
- ADCY2 (adenylate cyclase 2)
- ADGRB1 (adhesion G protein-coupled receptor B1)
- AMACR (alpha-methylacyl-CoA racemase)
- ARHGAP25 (Rho GTPase activating protein 25)
- ARMH3 (armadillo like helical domain containing 3)
- ASIC2 (acid sensing ion channel subunit 2)
- ASMT (acetylserotonin O-methyltransferase)
- ASMTL-AS1 (ASMTL antisense RNA 1)
- ATP2B2 (ATPase plasma membrane Ca2+ transporting 2)
- ATP9A (ATPase phospholipid transporting 9A)
- ATRX (ATRX chromatin remodeler)
- ATXN7L1 (ataxin 7 like 1)
- AURKA (aurora kinase A)
- BABAM2 (BRISC and BRCA1 A complex member 2)
- BAHD1 (bromo adjacent homology domain containing 1)
- BAX (BCL2 associated X, apoptosis regulator)
- BHLHE40 (basic helix-loop-helix family member e40)
- BTBD7 (BTB domain containing 7)
- BTC (betacellulin)
- CCL18 (C-C motif chemokine ligand 18)
- CCL5 (C-C motif chemokine ligand 5)
- CCND3 (cyclin D3)
- CHI3L1 (chitinase 3 like 1)
- CHIC2 (cysteine rich hydrophobic domain 2)
- CIB2 (calcium and integrin binding family member 2)
- CLDN7 (claudin 7)
- CYP1A1 (cytochrome P450 family 1 subfamily A member 1)
- CYTL1 (cytokine like 1)
- DEPDC5 (DEP domain containing 5, GATOR1 subcomplex subunit)
- EHMT1 (euchromatic histone lysine methyltransferase 1)
- ERAP1 (endoplasmic reticulum aminopeptidase 1)
- ERVMER34-1 (endogenous retrovirus group MER34 member 1, envelope)
- ESRRA (estrogen related receptor alpha)
- ESS2 (ess-2 spliceosome associated protein)
- FBXO11 (F-box protein 11)
- FOSL1 (FOS like 1, AP-1 transcription factor subunit)
- GCAT (glycine C-acetyltransferase)
- GNA11 (G protein subunit alpha 11)
- GRID2 (glutamate ionotropic receptor delta type subunit 2)
- HADHA (hydroxyacyl-CoA dehydrogenase trifunctional multienzyme complex subunit alpha)
- HDGFL3 (HDGF like 3)
- HEBP1 (heme binding protein 1)
- MELK (maternal embryonic leucine zipper kinase)
- NPC1 (NPC intracellular cholesterol transporter 1)
- NTRK2 (neurotrophic receptor tyrosine kinase 2)
- PODNL1 (podocan like 1)
- RAB11FIP2 (RAB11 family interacting protein 2)
- RSU1 (Ras suppressor protein 1)
- SH3BP5 (SH3 domain binding protein 5)
- SKIC2 (SKI2 subunit of superkiller complex)
- SLC25A16 (solute carrier family 25 member 16)
- ZSCAN5A (zinc finger and SCAN domain containing 5A)
- ZSWIM1 (zinc finger SWIM-type containing 1)
